K562 ENMD-2076 10UM 24H
Homo sapiens, Enrichr library Sciplex Drug Perturbation Signatures 2025

Set type: genes differentially expressed after treatment with a drug or compound
Resource: https://jaspar.elixir.no/

Up-regulated or higher (498):
ABCC1 ABCC4 ABHD5 ABL1 ABO ACAP2 ACD ACOT9 ACSM3 ACSS2 ACTR3C ACYP2 ADAM10 ADD1 ADD2 ADNP ADNP2 ADSS2 AGO2 AGO4 AGPAT4 AHCYL2 AKAP10 ALDH1A1 ANK1
ANKMY2 ANKRD17 ANKRD28 ANO10 ANXA11 ARFGEF1 ARHGAP24 ARHGAP28 ARHGEF12 ARID1A ARID2 ARID3A ASAP1 ASH1L ATM ATP2C1 ATP6V0A2 ATP6V0D1 ATP6V1C1 ATXN7L1 BAZ2B BCL2L13 BMPR1A BPTF BRIP1
BSG CAB39 CADM2 CAMTA1 CASTOR2 CCND3 CCS CD58 CDC27 CDC42BPA CDK17 CDR2 CEP250 CEP57 CFAP70 CHFR CHPT1 CHST11 CLASP2 CLCN7 CLSTN1 CLTCL1 CNNM2 CNOT2 CNOT4
CNST CORO1C CPEB3 CPED1 CPQ CR1L CREBBP CREBRF CRPPA CSMD1 CTSD CUL5 CUX1 CYTH1 DAPP1 DCAF6 DCBLD2 DDI2 DDX6 DENND1B DENND4A DGCR2 DHTKD1 DLGAP3 DMXL1
DNAH14 DNAJC1 DNAJC16 DNAJC9 DNM1 DOCK11 DOCK9 DPF3 DYM DYRK1A EEIG2 EIF2AK1 ELF2 ELL2 ELOVL6 ELP2 ENOSF1 ENSA EPB41 EPG5 EPS15 ERC1 ESCO1 ESYT2 ETFA
EVI5 EXOC4 FAM178B FAM20B FAM222B FAXDC2 FBXL17 FBXL20 FBXO42 FCHO2 FGD6 FLOT2 FOXO3 FOXP1 FRMD3 FRYL GAB3 GABPB2 GALK2 GALM GALNT10 GALNT2 GALNT5 GATAD2A GATAD2B
GCNT2 GDA GDE1 GDNF GFPT1 GGPS1 GLB1 GNAQ GNGT1 GOLGA4 GOLGA8B GOLM2 GPATCH8 GPBP1 GPD2 GTF2I GYPE HBA2 HBG1 HBZ HECTD4 HELZ HERC1 HERC2 HIBADH
HIP1 HIVEP1 HMGCS1 HOOK2 HS2ST1 IGSF1 INO80D INVS IPO9 IQGAP2 ISYNA1 ITFG1 JAK2 KANSL3 KAT2B KAT6A KCNH2 KCTD13 KDM1A KDM2B KDM6A KDM7A KEL KIAA0232 KIAA0319L
KIAA1328 KIAA1958 KIFAP3 KLHL22 KLHL24 KMT2A KMT2C KMT5B KSR1 LAMP2 LARP1B LCOR LCORL LDLRAD3 LGALS8 LGR4 LMBR1 LMO2 LRP5 LRRFIP2 LTBP1 LUC7L3 MACO1 MAN1A1 MAPK1
MAPKAPK2 MARK3 MARK4 MCF2L2 MDC1 MED13 MED15 MFGE8 MFSD11 MFSD2B MGST3 MICALL2 MICU1 MINDY3 MITF MKLN1 MKRN3 MLLT10 MLXIP MMS22L MOB3B MPG MSH3 MTHFR MUSK
MYH10 MYLK3 MYO16 MYO1D N4BP2L2 NALF1 NBAS NBEAL1 NCOA1 NCOA2 NEB NETO2 NF1 NFIA NIPBL NKTR NPAS2 NPL NPLOC4 NPRL3 NPTN NR2C2 NSD2 NSD3 NSMCE2
OGA OR2AT4 ORAI2 P4HB PACS1 PCDH9 PCM1 PCNX4 PDE3B PDE4D PDE7A PDE8A PDPK1 PDZD8 PHC3 PHF14 PHF21A PHIP PHKB PHYKPL PI4KA PIGU PIK3C2A PIKFYVE PIN4
PIP5K1B PITPNA PKN1 PKN2 PLA2G12A PLCD1 PLD3 PLEKHA5 PLEKHM2 PMEPA1 PNISR PNPLA8 POLN POU2F1 POU6F2 PPCDC PPHLN1 PPM1F PPM1H PPP1R12A PPP1R12B PPP1R9B PPP2R5C PPP3CB PPP4R3B
PPP6R2 PRKACB PRKAR2A PRKAR2B PRKCSH PRKN PRR14L PTH2R PTK2 PTPN4 PUM2 QKI QPRT RAB1A RAB7A RABGAP1L RAI14 RAPGEF2 RASA2 RBFOX2 RBM12B RBM20 RCC1 RELN RERG
RETREG3 RFX7 RHAG RHCE RHOBTB1 RIPOR3 RLF RNASE3 RNF130 RNF138 RNF215 ROBO2 RORA RPAP2 RPS3 RPS6KC1 RPS9 RSBN1L RSRP1 RTN3 RYBP SAMD8 SCARB1 SDCCAG8 SEC24B
SEC31A SEPTIN11 SEPTIN6 SERGEF SESN1 SETD2 SFMBT2 SGMS1 SHLD1 SIPA1L3 SLC25A21 SLC25A37 SLC2A13 SLC30A10 SLC38A6 SLC39A8 SLC44A5 SLC4A1 SLCO2B1 SLTM SMAD2 SMG1 SMIM8 SNAP29 SOX6
SPATS2 SPECC1 SPIDR SPTA1 SQSTM1 SREBF2 SRPK2 SRSF4 SS18L2 ST3GAL2 ST3GAL3 ST8SIA6 STAM STAT5B STIM1 STK38 STMP1 STRIP2 STRN STRN3 SUMF1 SYNGAP1 SYNRG TAFA2 TANC2
TANGO2 TANK TAOK1 TBC1D14 TBC1D5 TBC1D8 TBK1 TCF12 TENM1 TET1 TEX9 TFR2 TFRC TMEM131L TMEM135 TMEM245 TMEM267 TMEM63B TNRC6B TOP1 TOR1AIP2 TRIM33 TRNAU1AP TRPM7 TSLIG1
TSPAN32 TTC3 TUSC3 TXK TXNDC16 TXNL1 UBE3C UBE4B UBR3 UBXN2A UGCG UROS USP15 USP24 USP34 USP48 USP49 USP9X UVRAG VPS41 VWDE WAC WASF2 WDR26 WNK1
WRN WWOX YPEL1 YWHAZ ZBTB20 ZBTB35 ZC3HAV1 ZCCHC7 ZDHHC14 ZER1 ZFPM2 ZKSCAN1 ZMIZ1 ZMYM2 ZNF248 ZNF292 ZNF431 ZNF440 ZNF609 ZNF638 ZNF652 ZNF765 ZNFX1

Down-regulated or lower (499):
AAK1, AARS1, ABCF2, ABL2, ACACA, ACTN4, ACTR2, ADAM17, ADAMTS14, ADGRB3, ADGRE2, ADGRE5, ADGRV1, ADPGK, AFG2A, AFMID, AHDC1, AHI1, AIG1, AK2, AKAP11, AKAP8, AKAP9, ALDH1A2, ANAPC5,
ANGPT1, ANKRD11, ANTXR2, AOPEP, ARHGAP11A, ARHGAP21, ARHGAP6, ARL15, ARPC2, ASNS, ASPH, ASPM, ATG5, ATG7, ATP2A2, ATP5F1B, ATP5PB, AVL9, AZIN1, BACH2, BCAT1, BCL2L1, BICD1, BLM, BLTP3A,
BMP2K, BRD4, BRK1, BUD23, CA8, CABIN1, CALR, CAP1, CAPZA1, CARD11, CASS4, CAVIN1, CBFA2T3, CCDC57, CCM2, CCNI, CCNY, CCT5, CD2AP, CDC73, CDCA8, CDCP1, CDK6, CDKAL1, CDYL,
CELF2, CENPF, CFAP161, CHCHD2, CHCHD6, CHD4, CHD9, CHML, CLIC1, CLIP2, CMIP, CMSS1, COMMD1, COP1, COX8A, CPEB4, CPSF6, CREB5, CSDE1, CSE1L, CSNK2A2, CTSC, CYB5R3, DBF4B, DBT,
DCAF7, DCHS2, DDX10, DDX56, DENND5A, DEPDC1B, DFFA, DGCR8, DHCR7, DHX15, DHX9, DIAPH1, DIAPH3, DLK1, DMTF1, DNAJC5, DNM2, DNMT3B, DOCK2, DOCK8, DSG2, DTL, DYNC1H1, EEA1, EEF2,
EIF1, EIF2B3, EIF3H, EIF3I, EIF4G1, ELP6, EML4, ENO1, ENPP3, ERICH1, ESRRB, ETV6, EXOC6, EYA3, F2RL3, FAF1, FAM13A, FARSA, FBXL13, FDFT1, FKBP5, FLNA, FLNB, FLT1, FNBP1,
FNDC3B, FTL, FUCA2, FUS, G3BP1, G3BP2, GAB2, GABRE, GABRG3, GAPDH, GATA2, GBE1, GEMIN5, GFOD1, GLUL, GNL2, GNPDA1, GOLGA2, GRIN2D, GSTCD, GTF2IRD1, GTPBP4, HADHA, HLCS, HNRNPF,
HNRNPU, HPCAL1, HS3ST3A1, HSP90AA1, HSP90AB1, HSP90B1, HSPA5, HSPA9, HSPD1, HSPG2, IARS1, IGF1, IGF2BP1, IL16, IMMP2L, IPO7, IQGAP1, ITPR1, JPT1, KAZN, KCNQ5, KIF14, KIF2A, KIF2C, KLHDC10,
KNL1, KPNB1, KRT19, KRT8, LAPTM4B, LAPTM5, LDHA, LDLR, LIN28B, LMTK2, LOC112694756, LONP1, LRRC8B, LRRFIP1, LSG1, LYN, MACF1, MAGT1, MAP2K2, MAPK6, MBNL1, MCAM, MCPH1, MDN1, MED13L,
MED27, MEF2C, MEIOB, METTL16, MIB1, MKI67, MRPL37, MRPS18B, MRPS21, MRTO4, MSN, MTCL2, MTHFD1L, MYB, MYCBP2, NAA25, NAP1L1, NARS2, NCAM2, NCAPD2, NCAPG2, NCOA3, NDE1, NDUFAF2, NDUFB7,
NEDD4, NFX1, NIBAN1, NMRAL1, NMU, NOC2L, NOL10, NOL9, NOP56, NOP58, NPEPPS, NPM1, NR2F2, NR3C1, NSRP1, NUDCD1, NUMB, NUP107, NUP153, NUP155, NUP210, NUP214, NVL, OPA3, ORC3,
P2RX1, P4HA1, PA2G4, PARK7, PARN, PARP1, PCGF3, PDCD11, PDE4DIP, PDIA3, PELI1, PGPEP1, PHACTR4, PHTF2, PITRM1, PKM, PKP4, PLEC, PMPCA, POLA2, POLR2L, POTEF, PPARGC1B, PPFIA1, PPIB,
PPM1G, PPP2R2A, PPP2R5A, PPP2R5E, PRKCA, PRKCB, PRKDC, PRKRIP1, PRPF38B, PRPF40A, PRRC2C, PSMB2, PSMD11, PSMD14, PSME4, PTGES2, PTGES3, PTP4A2, PTPN11, PTPN7, PTPRA, PUM3, PUS7, QRICH1, RAB11FIP1,
RAB6A, RABEPK, RAI1, RANBP2, RAPGEF1, RASSF3, RBBP6, RBM15, RBM33, RBM6, RBMX, RBPJ, RCSD1, RFC2, RFX3, RHBDD2, RHOBTB3, RHOH, RNASE12, RNF213, RPL14, RPL15, RPL30, RPL38, RPLP2,
RPN2, RPS15, RPS18, RPS19, RPS5, RPS6, RRP1B, RSL1D1, RSL24D1, RTN4, RUNX1, SACK1A, SAMD4A, SCFD2, SCG3, SCMH1, SCN9A, SEC11A, SEC61A1, SEMA3A, SEMA3C, SEPTIN9, SERF2, SET, SF3A3,
SFSWAP, SH2B3, SIL1, SKP1, SLA2, SLC10A7, SLC1A5, SLC25A1, SLC25A33, SLC2A3, SLC35F2, SLC37A3, SLC38A1, SLC4A2, SLC6A6, SLC6A8, SLC7A1, SMAP2, SMARCA4, SMARCC1, SMCHD1, SMYD3, SNRNP40, SON, SORBS1,
SORT1, SOS1, SPRED2, SPTBN1, SQLE, SRBD1, SRMS, SRPK1, SRRM1, SRRM2, SSBP2, SSR1, ST6GAL1, STIL, STIP1, STON2, STRBP, STXBP5, SUN1, SUPT3H, SUSD1, SUZ12, SYTL2, TAC4, TACC1,
TAOK3, TASOR2, TASP1, TBCD, TBL1XR1, TFF1, TGFB1, TGFBR1, TGFBR3, TGOLN2, THRAP3, THUMPD1, TIMP1, TJP1, TLN1, TMED10, TMEM116, TMEM120B, TMEM209, TMSB10, TNFRSF10A, TNIK, TNPO1, TNPO2, TNPO3,
TOP2A, TOP2B, TPI1, TPM4, TPR, TPST2, TPX2, TRAP1, TRAPPC10, TRAPPC8, TRIM27, TSC22D2, TTC7B, TUBA1B, TUBB, TUBB4B, TXNIP, TYK2, TYW1, UBAC1, UBE2G2, UBE2L3, UBE3A, UEVLD, UNC13D,
UQCRH, URB1, VARS1, VCL, VDAC2, VIM, VMP1, VPS72, VTA1, WARS1, WDR62, WT1, XRCC2, XRCC5, YARS1, YEATS2, YES1, ZBTB11, ZCCHC14, ZFAND3, ZMPSTE24, ZNF445, ZNHIT6, ZRANB3
